# Altered Programming Links Colon GSE57533 2

Organism: Mus musculus
Source: Enrichr library RNAseq Automatic GEO Signatures Mouse
Set type: genes differentially expressed between conditions of a GEO RNA-seq study

Up-regulated or higher (250):
Slc25a45, S100a14, Zdhhc18, Sptssb, Dhrs9, Eif4e3, Gpat3, Nt5e, Rnf128, Strc, Oas2, Smox, Irgm2, Sema7a, Nbeal2, Stxbp1, Zc3h12a, Muc4, Sidt1, Ly6e, Dmbt1, Ctnnal1, Trim10, Trim30a, BC016579,
H1f5, Nfkb2, H2-D1, Akt3, Parp14, Ccdc71l, Tubb2b, Ube2l6, Ifi44, Tmem139, Sema6d, Plat, Irf9, Fam124a, Kcnk6, Calcb, Prex1, Phf11d, Pglyrp1, Lypd8l, 1810065E05Rik, Prss22, Apol6, Hk2, Hsph1,
Zfand5, Fgd6, Marcksl1, H2-Q7, Pitpnm1, Tmcc3, Trim25, Psmb9, Gm5431, Prnp, Cd44, Vill, Mx2, Tmsb4x, Ccl9, Fcho1, Stat1, Nfkbiz, Rnf213, Cast, Slc27a2, Bmal1, Gm14137, Ifit3, Rasal1,
Btbd19, Zyx, Reg3g, Dgat2, Arg2, Evx1, 9130008F23Rik, Pon3, Nlrc5, Ttyh1, Eya2, Ccl7, Tmc7, Cck, Gch1, Tlr2, Cdkn2a, Ube2f, Slpi, Appl1, H2-Q6, Grina, Bpgm, Cd72, Plet1,
Ripk3, Crybg3, Rras, Cystm1, Gsap, Rilpl2, Duox2, Ifit3b, Gvin-ps4, Lpo, Myl7, Lrg1, Rbpms, Parp3, Dmrta1, Ceacam12, Samd9l, Lgals9, Ccdc88b, Stom, Prom1, Plaur, Gbp6, Adgrf1, Cd274,
Ier5, Itgb5, Dok3, Hs3st1, Plekha2, Pfkfb3, Apol9a, Khdc1a, Pdgfc, Nt5c2, Scart1, Tnf, Fyb2, Ifit2, Serpina1b, Isg15, Mink1, Tnfrsf1b, Tnfrsf12a, Rtp4, Sppl2a, Fbln1, Tap1, Bst2, Wfdc18,
Ifit1, 1700020L24Rik, Aldh1a3, Tnfrsf11b, E2f2, Slfn2, Snx20, Pmepa1, Cdcp1, Npas2, Cry1, Clca4b, Cap2, Mgat4c, Ptpn12, Steap4, Ly6a, Xaf1, Cwh43, Pdlim7, Gm12250, B2m, Gcnt3, Cmpk2, Ckb,
Ca12, Pld2, Nfil3, Exoc5, Cd47, Ifi27l2b, Areg, Ddah1, Oas3, Jak3, Ubd, Daglb, Lpcat4, Ltf, Zc3hav1, Oasl2, Ifitm3, Slc39a4, Ncoa7, Capg, H2-K1, Mfsd2a, Irgm1, Gbp3, Itgav,
Fer1l4, Slfn4, Ky, Duoxa2, Iigp1c, Dtx3l, Tgm2, Zdhhc13, C2, Rock2, Tap2, Cxcl16, Mmp28, Igtp, Cyba, Heg1, Cep55, Gm16329, Arid5a, Dhx58, R3hdml, Gdpd5, Trim65, Syvn1, Ifi47,
Lgals3bp, Osmr, Sulf2, Snrpn, Sh3kbp1, AI661453, Xk, Kcnk1, Igsf23, Arid3a, Parp9, Nos2, Ccl20, Usp18, Dusp6, Adar, Hoxa9, Galnt12, Abcc5, Il4ra, Nfkbia, Eeig2, Trim40, Irf7, 1500009L16Rik

Down-regulated or lower (250):
5033404E19Rik, A4galt, AC244694.1, Acad12, Acer1, Acy3, AF529169, Afap1l2, Agt, AI854703, Akr1b1, Aldh1b1, Als2, Amotl1, Ank, Ankrd40cl, Aptx, Aqp1, Arhgef9, Armc9, Armh4, Asb16, Atp13a4, Atp7b, Atp8b5,
Azin2, BC026585, Best4-ps, Bex1, Bex4, Bnipl, Camk1d, Capsl, Ccdc32, Cela1, Celf4, Ces1b, Ces1d, Cfap20dc, Cipc, Ckmt2, Clybl, Cnksr3, Cntln, Cobl, Col16a1, Coq8a, Cpn2, Cryz, Csad,
Ctsf, Cyb561d1, Cyp2c23, Cyp2c40, Cyp2c68, Cyp2c69, Cyp2d12, Cyp2d40, Cyp2f2, D630039A03Rik, Dach1, Dbp, Dclre1a, Dcp1b, Dpyd, Echdc3, Elfn2, Eml1, Nbl1, Epb41l1, Fahd1, Fam161a, Fam184b, Fam222a, Fbxo17, Fgd1,
Fgfbp1, Fgfr3, Fnip2, Foxp2, Frat2, Fxyd4, Galm, Galnt17, Gas6, Gatm, Gdf15, Gjb5, Gm13015, Gm21190, Gm28661, Gm2897, Gm29617, Gnai1, Gng7, Gstm1, Gstm2, Gstm6, Gstm7, Gstt1, Hdac11,
Hexb, Hid1, Higd1c, Hmga2, Hoxb13, Hoxd13, Hpgds, Hpn, Htr4, Il17re, Il1rl2, Insig1, Iqank1, Itih2, Kazald1, Kcnf1, Kcnj8, Kcnq1, Klb, Klf15, Klk1, Kyat1, Lamb2, Lefty1, Lgr5,
Lhpp, Lix1, Mab21l4, Maged2, Mageh1, Maob, Ebf3, Me3, Mettl9, Mgst1, Mkx, Naaladl1, Nat8f3, Ndrg2, Nmnat3, Nr1d1, Nr1d2, Nr1i3, Nr5a2, Nrap, Nxpe4, Nynrin, Oat, Oaz3, Parp16,
Pbld2, Pcdh17, Pck1, Pdgfd, Pdgfrb, Pdk2, Pdlim4, Peli2, Per3, Pfkm, Plin2, Plscr2, Pm20d1, Polg2, Prlr, Ptprm, Ptpru, Rab11fip2, Radx, Rasd2, Rasl2-9, Rbm20, Repin1, Rims4, Rnf212,
Rnf32, Rprm, Rps4l, Rusc2, Sardh, Scml2, Sdr16c5, Selenbp1, Serpinb1c, Sfxn5, Sh3bgr, Sirt5, Slc15a1, Slc16a12, Slc1a1, Slc1a3, Slc20a1, Slc25a23, Slc25a34, Slc25a42, Slc26a2, Slc2a5, Slc30a10, Slc35e3, Slc36a1,
Slc37a2, Slc6a4, Slc8b1, Smim24, Smpx, Sned1, Sptbn2, St8sia5, Sult1a1, Sult1c2, Sun2, Sycn, Synpo, Syt3, Tceal8, Tcta, Tef, Tenm4, Tfpi, Tgm3, Thnsl2, Tldc2, Tmem218, Tmem25, Tmem35a,
Tmem53, Tmem8b, Tmt1a2, Tnni1, Trdmt1, Trmt9b, Tspan33, Ttc8, Ttll10, Ugt2b35, Vsig10, Vsig2, Vstm5, Wdr93, Wee1, Wfdc2, Wnt8b, Yif1b, Zbtb16, Zfp354a, Zfp512b, Zfp775, Zfyve21, Znhit3

Study: GSE57533
